BRD-K02680176_Clofilium tosylate_MCF7_6.0_h_10.0_um
Homo sapiens, Harmonizome dataset LINCS L1000 CMAP Signatures of Differentially Expressed Genes for Small Molecules

Set type: small molecule perturbation
Association: gene-small molecule associations by differential expression of gene following small molecule perturbation
Measurement: gene expression by L1000 assay

Increased expression (13):
HK2 IGF2BP3 1060P11.3 TM4SF4 FLNB TFF3 ALB ORM1 AKR1B10 TESC DDIT4 CXCL8 RHOB

Decreased expression (32):
ACTN1, ARMCX1, ARPP19, CAV2, CCN3, CCNB2, CD44, CSTA, CYCS, DECR1, DKK1, DNAJB1, EIF4A1, EOGT, FHL1, GNPTAB, GULP1, INSIG1, LXN, MAN1A1, MSMB, MYBPC1, OAT, ODC1, PAPSS2,
POLE3, PRPF4, SGK1, SLC25A32, THBS1, TSPYL5, YWHAZ
